GSE233679 14 V 1 NICOTINAMIDE HUMAN
Homo sapiens, Enrichr library RummaGEO DrugPerturbations 2025

Study: GSE233679
Set type: genes differentially expressed after treatment with a drug or compound
Resource: https://rummageo.com/

Up-regulated or higher (1020):
ATP13A3, ITGA11, NF2, GATA4, KRT86, TCEAL4, PTPRU, SNCG, ASPN, HIF3A, ANXA7, ANXA8L1, GABBR2, UBL4A, SAA2, CRTC1, ALDH1A3, RHBDF2, BBS2, CFAP263, FNBP1, PAPSS2, BLTP3A, MAFK, PLIN2,
FEZ2, LNX1, BTBD10, PTPMT1, GNPTAB, DSG2, CD274, TUFT1, EGR1, THBS1, DHRS3, PPP1R14A, C1GALT1C1, EMC2, RCN3, RPS13, ARSK, GALNT3, DSC3, GFPT1, DEFB124, COL16A1, TTC17, MESP1, LAMC2,
SVEP1, ARHGEF5, CALCOCO2, PATJ, F2RL2, SMAD7, PDXK, CELSR1, SLC38A1, CFAP251, NFKB2, TMEM120B, PANX2, MFF, MRC2, CPA4, PLK2, GPR65, ADAMTS1, PISD, ABI2, PLEC, PLOD2, LMAN1, KCNT2,
PER1, NKX3-1, AOX1, SULT1A1, TFPI2, CTPS1, CCNA1, C1D, PLPP4, GPRC5B, NPRL2, GDF6, OLR1, RRAS2, FAM114A1, TXNIP, CDK14, PCOLCE2, ITPR1, HAPLN1, GADD45B, OXTR, ATF6, LXN, SLC17A5,
SOWAHC, ZNF334, SLC16A12, SYT15B, STAT3, GGT5, MFAP5, THAP2, FSTL3, TBC1D32, NALCN, PDCD1LG2, MPZL1, UAP1, TOB1, VCAN, SUSD1, IGFBP4, MBOAT2, COPG2, TGFBI, PYCR1, TGM2, COL8A1, TRIM56,
NID1, OSBPL3, CDH8, LMNB2, TMBIM1, KLHL24, IGFBP7, ATP2C1, HIVEP1, CNN1, BICC1, PPIC, B4GALT1, SLIT3, SLC6A13, FAM20B, ZNF276, YIPF6, TMEM168, AJUBA, MTCL1, LACTB, HSP90B1, TM7SF3, ANGPTL4,
DAPP1, PRPH2, ICAM1, ITGA1, ZMAT3, MGAT4B, ALCAM, BNC1, HLA-F, COL3A1, AHCYL1, GSR, PHLDB2, BATF, COLGALT1, ABCA8, ACO1, MOGAT1, CACNG6, ARHGEF18, CFLAR, CHURC1-FNTB, STOM, NBR1, FKBP10,
PORCN, MARCHF4, CDH2, SMAD2, ATP2A3, NAV2, RDH10, IRAK3, SCRN2, TRIO, AP3S1, NECAB3, MELTF, GLIS2, FMNL3, TGFB1, EVI5, FAM234A, CFB, SERINC5, NTN4, CDC42EP5, DSE, MAP1LC3B, HAGHL,
TYRO3, P4HA1, NAV1, CD151, TGFB2, OPHN1, TBX18, SLC60A2, PAWR, PLAAT3, GALNT10, TRIM16, EZR, FTH1, HMG20A, PDE4DIP, PKP2, ANKRD1, TXNRD1, DIP2B, SGK1, TNFRSF11B, UBA7, ARIH1, RNF222,
SACK1G, FBXO32, KIAA0319L, ACADVL, FBLN7, SLC6A6, KLHDC2, UGDH, RHOBTB3, NAA80, NEDD9, KRT14, VMP1, BEX2, ERP44, FBLN5, MATN2, LGMN, FLNB, ARFGEF2, MYADM, DNPH1, SESTD1, KRT18, ETFA,
RARB, SLC25A37, CRELD1, ARHGEF10, B3GALT2, SEC22B, CHST14, KLHL5, PTGIS, TES, EIF5A2, KBTBD11, TNS1, ATP13A2, ADAT2, INPP4A, DCLK1, DNASE2, SELENOO, UBE2H, SRPX2, TRAM2, S1PR3, LOC102724428, UNKL,
PGM1, COL1A1, PINK1, TAB2, SLC45A1, GABARAPL1, EMC1, ID3, IL17RD, DOK7, PFKP, NEBL, COL4A2, GSTO1, PPARA, SLC7A5, SEMA3C, EVA1C, HIF1A, NUDCD1, PLAT, PALLD, DDAH1, PLXDC2, PRDX1,
CAPRIN2, DYNLT1, SPINT2, HHIP, SLC39A11, KISS1, KCNK6, ERAP2, RAB11FIP1, WNK4, COL4A1, BDNF, CCN2, CRIM1, SERPINA3, SPEG, NSG1, ITGAV, PDLIM5, GTF2IRD2B, ADGRL1, PIWIL4, LIMA1, PACS1, ALDH1A2,
NQO1, MGARP, ITGA5, DEGS1, SFTPA2, TMEM59L, NEGR1, GLB1, CCPG1, PPM1J, ARHGAP23, ZFHX4, MYRF, PTPRM, NOL3, HLTF, OCRL, DOK1, TALDO1, AKT3, VASN, NBPF10, APOBEC3A_B, MIEN1, GALNT5,
MMP19, GOLM2, CAPN7, CLDN1, SMIM11, ADAMTS6, TSPAN14, IGDCC4, EPDR1, DIXDC1, PAPPA, BBLN, SERPINF1, LRP12, SLC38A10, EMB, THBS2, ANKRD50, ITFG1, MYO15B, TMEM59, TXN2, PIEZO2, KRT8, NABP1,
LAMA4, L3HYPDH, SESN1, BTAF1, SC5D, PIP4K2C, TBC1D3E, SLC7A11, GPX7, PROSER2, SLTM, MT1X, TSPAN13, FBXL8, DLG1, PTPDC1, DPH6, ULK2, RPS27L, SLC35B2, SLC20A2, CRTAP, REM1, ISYNA1, TINAGL1,
GALNT9, ECH1, LMO7, ANKRD44, MAML2, ZBTB37, DLC1, SULT1B1, AP1G2, TNFRSF21, CERCAM, GOLGA8B, STAMBP, GTF2H5, GPRC5A, PON2, LMF1, ACSL1, UCK2, AGL, DMD, CDA, FAH, NDUFAF3, ENAH,
OSGIN2, RARG, GPR158, ABHD14B, PCDH9, MYL12A, SORT1, ADAM10, FKBP9, SNX6, PDCD1, TSPAN31, SIRPA, LRRC38, SERPING1, ERCC6, ZFP36L1, YY1, TBC1D16, TAGLN, GET1-SH3BGR, RARRES1, DIO2, PDE10A, C1orf198,
HES2, YIF1B, PHYKPL, DDIT4, ZNF83, ACAD11, CTSD, DCN, NOTCH2, ARPC3, HAND2, STXBP6, CFH, SLC16A3, AP1S3, CAMK2B, RHOA, PCBP3, ITSN1, AOPEP, PTGES2, PIK3C2A, TLR4, SCARB2, NUBPL,
WWC2, HHIPL1, MGMT, MICAL2, SACK1H, RPL9, TANC2, ACSS2, FDXR, OR1C1, EIF2AK4, SUCLG2, ERGIC1, ITPR2, CHPF, MSRB3, HEATR5A, CACNG8, VAMP2, IL1A, ARSG, RGL2, FBN2, FKBP11, UGCG,
ARHGAP10, FSTL1, UBC, SNAPC3, TMEM50A, CABLES1, IKZF2, FNDC3B, CPNE7, P3H1, LTBR, APCDD1L, MFGE8, TRAPPC10, DNASE1L1, BET1, BAIAP2L1, IRS2, EN2, KDELR3, IGFBP5, PGM3, SNAPC1, ABTB2, BCL2L13,
MAPRE3, NRCAM, SMAD6, NEK6, MCC, METRNL, ZMYM2, CITED4, IL13RA1, SH3GLB2, CMBL, IFITM2, FBLN2, P2RX5, WNT2B, RORA, RNF150, IFI30, P3H4, MAGED1, PCGF5, GAREM1, SLC16A5, DNAH1, PPP1R13L,
SULT1E1, DPP4, CUL4B, ERBB2, ALDH3A2, AFAP1, FGF13, SKIC3, ZNF442, KIF21A, SMAD4, TTC19, GDF15, SEL1L3, KCNQ3, ACTR10, LRP5, CDPF1, PLK3, ABI3BP, FASN, PEX2, SLC26A2, C22orf23, LRRC8D,
RPS6KA2, ANK3, PRR15, AGPAT2, NAAA, STT3B, FAM120A, TRANK1, MTHFD2, AGFG1, ERRFI1, KHNYN, TMEM106A, RECQL5, ITGB5, CNTNAP3B, TBX20, TMTC1, MXD4, SRXN1, GRIN2D, SLC7A2, LMCD1, ATP6V1A, GAS6,
ITGB1, FAT1, SIPA1L1, GOLGA8N, MAN2A2, TOM1L1, ZNF175, GALC, TNIK, VSIR, AKR1C2, SLC16A4, ABCA2, ALDH3B1, P4HB, VGF, MAN2A1, SHC1, ARAP2, CPPED1, KCNC4, SPHK1, FGL2, LCA5L, TNFRSF10B,
SYNGR2, YIPF5, RPL39, ADARB1, CNTN3, GSTM3, POLR3D, MAPK8IP3, MOSPD2, SPANXN3, MINAR1, EDIL3, TMEM164, PTGR1, OR3A3, NCR3LG1, C3, TRIM22, ADAMTSL4, ASAP1, SIL1, FOXG1, ZPLD1, SUGCT, TIAM1,
UNC5B, ACD, BGN, MAOA, RSPH3, CALU, CUX1, MEST, SLC11A2, ZFC3H1, PKN1, KMT5B, CDH11, APLP2, SRGN, IGF2, MEDAG, PCYOX1L, RBMS1, NIPAL2, EPHX1, TMEM44, PEX19, COX7A2, CDH6,
CPM, IGF1R, RARA, PAQR6, COL8A2, OCEL1, PNKD, SLC19A2, POLR3G, MACROD1, TAPBP, MYL12B, OSGIN1, SERPINE2, DYM, TRIM7, TEK, TM6SF1, MGST1, CXCL9, ZNG1A, ITGB3, SHC3, SLC25A43, SNAI1,
RASAL2, ITPRID1, FYB1, MCRIP2, NEK7, GLRX, CNTNAP1, MRPL13, MEI1, TMEM171, ZNF185, NOTCH2NLB, AEBP1, PTPRJ, NQO2, FBN1, ADA, SLC8A2, ENTPD4, ATAD1, MYH8, APLP1, GCFC2, CNTN1, LTBP3,
CRISPLD2, NCSTN, FGFR3, PDLIM3, TSKU, FKBP5, MEGF6, EIF2AK1, HACD2, NEK9, GRIK5, CLIC3, NANS, IL1B, CCL5, HERPUD1, SLC3A2, PDPN, WIPI1, APRT, NFIA, PLXNA2, DPP9, DGKA, GLG1,
AMIGO2, DDHD2, FOXO3, APBB2, CLVS2, POLH, DOCK5, GATA6, FAM3C, MLLT11, NIPA1, GSTM1, DUSP12, IL1R1, MYO1E, TM9SF4, DNPEP, GLT8D1, SPAG9, TIMP1, BMP1, CD59, CERS2, DNAJB4, TTLL3,
TYSND1, KLHL36, EML2, GLIPR2, H2AJ, TRIM44, GSTT2B, TRPC1, DCAKD, ARHGAP35, ASB1, NIT2, CNOT1, LRP10, AK4, EFEMP2, ACTA2, PLK5, EPRS1, SLC35F3, ASAP2, SCARB1, NFE2L2, SUSD6, EXT2,
PARVA, STXBP2, LAPTM4B, LOXL3, MYH1, P4HA3, DAPK1, C1QTNF1, PLAAT4, DGKI, TNIP1, PLEKHA2, GSTM4, GLMN, MYL9, MKNK2, ADAM19, KDELR1, ZNF354A, TCP11L1, CCDC80, NR2F1, TSC22D3, RFTN1, OTX1,
FUCA1, ERI1, ITPRIP, PODN, SLC22A5, NLRP4, HPS5, TMED4, SCARF2, SIDT2, ARRDC4, ADRA1B, NUFIP2, TMED3, CCBE1, EIF4A2, CMTM4, ABCC3, ARRDC2, NSMF, SPARC, CNBP, TNFAIP3, SULF1, CSF1,
JAK3, DKK1, CARD11, THSD4, SEC14L2, CSGALNACT2, EPG5, PDIA3, CLIP4, ST6GALNAC5, RRAS, GSDME, BAX, POFUT1, C5orf63, URB1, EPHA2, PVR, MAST3, OSBP, PXDC1, COMT, COL5A2, AKR1C1, ARHGEF26,
FOXN3, WDR13, ADCYAP1, PLXNB2, TKT, PLP1, KRT81, SEC14L1, GADD45A, GALNT2, RBMS3, TBC1D2B, KLF9, ITGA4, RECK, CTBS, JDP2, TMED10, PRG2, PMEPA1, NME3, PLXND1, CLTCL1, GLTP, STXBP1,
AKR1B1, FAM177A1, PRUNE2, AP1S1, EML3, PIGL, PSTPIP2, ETNK2, CLIC4, DESI2, LAMA2, PTGS1, SLC33A2, EFNA5, NFE2L3, PGM2, FHL2, CLCC1, TULP4, RPN1, GNB5, FTL, ZC3H6, ABHD4, TRIM62,
CALD1, ADCY8, RMND5A, CCDC68, ULK4, IGFBP3, HEG1, CD200, ZBTB16, NFAM1, SEMA4F, MFAP4, STC2, ADAM9, CYP4V2, TRPC4, SH3KBP1, PCDH10, COL5A1, EHHADH, MMP2, LITAF, CKAP4, CRLF1, NLGN4X,
ARHGAP29, TAX1BP3, ARHGEF3, NBPF3, ADCY7, RNF207, MPPE1, FGFR1OP2, MYH2, ASPHD1, XPOT, HOMER2, PTGFRN, ZNF699, RAB3GAP1, PDXDC1, ANTXR1, CDKN2A, CPT1A, TNFRSF12A, BHLHE40, ALS2CL, PYGL, PPP3CA, ALDH1L2,
SDHC, NYNRIN, ARF4, CLYBL, EDA2R, FN1, KCNAB2, TNFRSF10D, LNPEP, VSIG10L, EFEMP1, SYNGR1, RUSC2, TPM1, SLC2A1, SQOR, KRT7, ERLEC1, PTTG1IP, CYBRD1, MICAL3, COXFA4, TBC1D26, ENC1, ELOB,
PRKCD, DAAM1, EPS8L2, EDN1, YES1, MXD1, MN1, TIPARP, CERS6, SPOCK1, ENDOD1, LOX, FCHSD1, PLA2G15, PLSCR3, FECH, ADAMTS7, RNASET2, ERMP1, TRPM4

Down-regulated or lower (1159):
GTSE1, POLR3H, EHMT2, RIN1, DNAJA1, RAPGEF4, BUB1B, TCAF2, DYNC1I2, PSMC4, TCF12, SLC38A6, PRR11, CTHRC1, LRRC32, PRRX1, CLDN7, KMT2A, NTSR1, A2M, SLTM, SSRP1, POLR1B, RPAP1, TIPE1,
CACHD1, STC1, MEIS1, SDC2, ITPKB, SGO1, DDX39B, RCAN1, TMEM200A, NPRL3, SCAP, EMP2, NUBP2, TK1, RAPGEF1, TLK2, MRFAP1L1, HTRA3, JCAD, ATP6V0D1, STMN3, CCRL2, ADORA2A, CASP10, PDE4B,
HELLS, TRHDE, WDHD1, CYP27A1, ACVR1, GPR37, IFT57, TMEM35A, ECHDC1, HSBP1, BRCA2, CTDP1, SH3TC1, SPAG5, ARG2, EID1, NPBWR1, IPO9, RPUSD1, DNAJC9, NAMPT, RHOJ, KIF15, MAGEF1, PPP1CA,
SLC5A6, SOX11, R3HCC1L, DPF3, POLE3, FGD5, CLIP2, PNRC2, MOB3A, MKI67, FOXF1, LTBP1, AURKB, GYPC, ARHGAP19, MARCKSL1, NSMCE4A, DBF4B, KIF22, CAV1, KDF1, KITLG, NAV3, KIFC1, CENPF,
CNPPD1, C1QTNF6, FIGNL1, BTBD16, GRWD1, GMNN, SRSF3, FAM168B, EGLN2, PRSS12, SEMA5A, ARHGAP18, CAVIN3, NRG1, CA4, PIGY, RNF144B, TMEM158, ZNF664, CRTAC1, WDR62, SYNE3, ARL6IP1, UBE2C, CEP57,
DOHH, MEX3A, SMC4, RALGAPA2, RAPGEF5, SEMA3G, ITPR3, NOVA2, KAT5, GMFG, PCDHGC3, GPIHBP1, TBX2, IQGAP3, SAP30, MMS22L, PBK, RANBP1, SCUBE3, CYB561, COL18A1, ELAPOR2, C12orf75, SOCS3, FOLH1,
PYURF, MLH1, VWF, NOSTRIN, TNRC6A, CALCRL, FOXL1, RPSA, OSR1, RAB33B, RAB8A, ROBO4, PARP1, PPP2CA, GBP2, FAM107B, ARRB1, PTPRN2, DDR2, FOXD1, SF3A1, DKK2, AFF3, SVIL, GLRX5,
ECT2, PTPRB, STAB1, FZD1, HSPA14, ILF2, SLC9A1, SMARCE1, COL12A1, TRIOBP, CDT1, PLK4, CDCA3, CYTL1, PFDN1, SFPQ, EXOSC6, ZNF469, TRIB1, FGFR1, DHDDS, TM4SF1, MYL6B, PLEKHO1, FDPS,
MRC1, KNL1, ARHGEF15, CCNE2, EPN1, NTM, MCRS1, SPC25, TENM4, ADAMTS18, HMOX1, MTG2, GINS2, H1-0, ALDH1A1, DHX9, MTUS1, PKMYT1, DOT1L, RAI1, TUBGCP2, SRSF7, PYGB, VCL, HNRNPA0,
UBP1, LIPG, KTN1, ZNF521, ADAMTSL1, ADGRL2, NFYC, ARHGAP31, C11orf68, METAP1, HSPH1, PLD2, MAP3K4, C1orf115, YWHAB, SHROOM4, CRYBG1, SGCZ, CRACD, SPRY2, AK5, TRAM1L1, FAM20C, EHD2, CCDC102B,
SUMO2, RGS3, WIF1, JMJD1C, TOP1, CNTROB, CIAO2A, CCNA2, NOTCH1, CACYBP, STARD8, CHN1, SGO2, HMGB1, BRIP1, CDV3, CSTF2, SAAL1, MAML3, PKM, PLEKHG2, PCDH12, TMEM132B, PRMT6, ARHGAP11A,
MYLK, NKX6-1, TRERF1, CD34, JUP, FAM111B, NTNG2, RIN2, POC1A, IDH1, KCNH8, NSD2, NETO2, STK32B, SGIP1, RAVER1, PLAU, TMCC3, ABCC9, IPO4, CDK11A, PPP2R3A, FAM13A, CHST11, HOXB6,
UBR7, DYSF, PFKFB4, PPM1F, NRP1, BUB1, PLCB1, LMNA, TSPAN11, FMNL3, DIRAS3, MSANTD3, IL1RAPL1, HAS2, MAP3K11, MBOAT7, LRATD1, UAP1L1, ANLN, PCNT, AP3M2, KIF24, EPHB2, CSPG4, TUBA1A,
SKA2, KDM2B, CASP2, PGF, HDAC1, APBA1, CHEK1, NDN, SH2B3, SETBP1, ELOA, NOTCH2NLR, ENPP1, MYO5A, ZC3H15, SMARCD1, USP51, HMMR, NCAPG, PGP, GLYR1, WRAP53, PAX9, SFRP1, DHX15,
MCM3, RAB3B, SPHK2, CCNF, AMDHD2, CCDC18, THOP1, CANX, SNRNP25, SLC8A1, PLEKHG1, UHRF1, PSMD11, LRIG1, SF3B4, CCT2, CENPM, LRRC8B, CLU, CTR9, LGALS9, WDR33, STRBP, TMEM97, SCARF1,
FRMD8, EXOC3L1, DHCR24, PGAM4, CD82, CLEC1B, LSM3, TMEM106C, CYYR1, PSG4, SYNCRIP, KCNMA1, DKK3, RPS14, RPS6KA6, KIF18B, ARHGAP33, LYVE1, CCDC138, CDCA4, GPR146, PRR29, FOXRED2, CDCA2, SH3BP4,
H2AZ1, POLD2, PPP1R15A, CSTF1, MB21D2, CD2BP2, ADGRF5, SBK1, STMN1, LAP3, SMPD4, TRA2B, PLPPR1, LIMD2, FOXM1, WWP2, MATR3, PTGER2, DNA2, WSCD1, HAUS8, LRRC49, CCZ1B, GLI3, SH3BP5,
CCT6A, POLR1A, LMNB1, SH3BP2, KCNU1, PGAP4, GJD3, SAMD4A, DAB2IP, FDFT1, DCLRE1B, SPOCD1, LAMB3, CACNB3, PRKCSH, TCHP, ACKR3, SLC12A6, RNF145, ARPC4-TTLL3, RNASE1, DDX56, GDAP1, NUP188, ABCG2,
EXO1, NANOS3, HMGB3, TP53BP2, ASRGL1, RUNX3, WDFY4, PLEKHG4B, CYTH1, SPRED2, SORD, TPX2, VASH1, COL9A1, SOX7, NAPSA, CCNT2, SNRPB, NASP, MPZL2, RASA3, NPR1, S100A6, NES, NHSL2,
DYNC2I2, PRKDC, PRMT2IP, TPMT, DLGAP5, HNRNPD, SF3A2, MTSS2, FGF5, MCTP1, NREP, C14orf132, MCAM, TEDC2, BIRC5, TYMS, CCDC71L, NUSAP1, SSBP3, ARFGEF3, FRMD4B, PREX1, MDC1, ATAD3A, CEP162,
TTLL11, SRSF2, PEBP1, DOCK9, PALD1, ELOVL6, AFAP1L1, DEK, FMN1, RAB35, RBM14-RBM4, CDK2AP1, DBF4, SOCS2, SREBF1, INO80, TAOK2, HNRNPU, GIMAP8, ITGA10, TENT5C, ITGA6, COL5A3, RAB38, PHC1,
DDIAS, TM4SF18, PHF23, ARHGEF40, MFNG, INPP5D, AP3B1, LCP2, ADGRG1, ATP8A1, SPTBN5, CLSPN, RNASE3, NFATC2IP, SCARA3, PPY, ETF1, CARD8, MSH6, BACE2, EME1, ZNF618, GAS2L3, PKIG, SPATS2L,
NOC4L, FLT4, ELFN2, BAZ1B, DTYMK, GINS3, AGPAT5, POLA1, POLD1, EZH2, CDCA5, PCDHGA11, FANCI, FAM124B, BIN3, H2BC4, KPNA2, CD9, PLA2G7, GPM6B, SKA3, STEAP1B, ADSS2, RELN, NIBAN1,
TROAP, PCOLCE, JUN, RRM2, PCLAF, RBBP8, WLS, FBXO5, NUP205, TELO2, VGLL4, SH3PXD2B, HMGCR, ARHGDIA, CKAP2, DNPEP, HLA-DRB1, CPSF7, MALL, PRKCH, FST, SLC25A44, RASGRF2, H2AX, HOXA5,
POLE, ATP2B4, UBE2E3, ARHGEF2, LZTS1, HNRNPUL1, SET, NOTCH4, VPS18, KRT3, MTCL2, COL27A1, ABCC4, ATRIP, CDH5, ACAN, HIVEP3, KIF2C, PCDH7, ATP6V0E2, ZDHHC6, PTMA, HOXA2, KIF11, ITPRIPL1,
ESCO2, HSPA9, MXD3, FRAT2, EXOSC8, TIMP3, CCDC137, SCRN1, UPF2, LRRC8C, ANP32E, CENPE, MMRN2, APPL2, L3MBTL3, DIPK1B, CGNL1, SULT1C4, PLCL1, SYNJ2, ARMCX1, CIDEA, NXN, NNAT, STK35,
FOXP1, CREG2, SUSD5, MRTFB, RASIP1, PPP1R16B, SIX1, SRSF10, NID2, PRC1, HECW2, SPDL1, SZRD1, EGFR, SPINK5, KIAA0040, TMEM237, CDKN2C, BRCA1, COX20, LRRC17, COL6A2, EMC8, TACC3, POU4F1,
UBB, SRSF1, R3HDM1, MTMR12, TWF2, SPATC1L, ATXN7L3, CPT1C, THSD7A, CLDN5, SERBP1, GALNT6, DDX46, TCN2, CKS2, HAUS5, NCAPH, CETN2, APEX1, EXOSC2, TAF5, NRN1, SEPHS1, TNFRSF10C, ARHGAP17,
ARID5B, NUP107, DDX11, MEF2C, GFM1, CCDC97, GTF2H2, PTBP1, ICAM2, TNNC1, CAVIN2, RBM4B, PHF3, TRPC3, PIK3CG, BAHCC1, SMG6, TTK, ACE, SDC1, NCAPD2, XYLT1, H6PD, VEGFC, MPHOSPH6,
EFHD2, AIF1L, ANTXR2, GLCE, ACTL8, CORIN, DOCK4, NR5A2, TMEM273, SEMA6D, MGLL, RBL1, GNG2, AUTS2, POLK, SNRPA1, GIMAP6, DCHS1, CALM1, SEMA6B, NFIL3, PSIP1, ANGPTL2, TONSL, GNA14,
ANP32A, RFX3, ADAMTS4, TFDP1, ZWINT, MPP4, ABI3, ETV1, H3-3B, TNFRSF19, MAML1, HTRA1, ACACA, LAMA4, CTTNBP2, CENPO, GIMAP7, ANGPT2, PECAM1, LPAR6, SLC4A2, RALB, ZW10, GIMAP2, ZBTB2,
SULF2, SNN, SOAT2, DPYSL2, ERCC6L, MCM4, TOPBP1, ARL4C, PHACTR4, GFPT2, PBRM1, TJP2, BRCC3, AMOTL1, COLEC12, BCAR1, RBM22, PLCG2, SHISA3, UBE2T, CEP131, CDC20, EVA1A, XRCC5, GAP43,
LDB2, IGFBP2, PSMD1, HDAC2, MXRA5, PANK2, MCM5, BEND4, UNK, ITPRID2, AURKA, FRMD4A, PTGER4, ZMYND8, CLMP, EDNRA, MRPL15, HS3ST3A1, PAICS, HNRNPDL, UNC5D, BMX, SMC1A, LMO2, MAP4K4,
TENT5B, CITED2, PIMREG, SLC38A5, HNRNPH1, RNF25, DNAJC5, TCF19, EIF5AL1, GPSM1, CAPN2, PIK3C2B, PCDH1, POU2F2, SEMA3F, LMBR1, SYT12, EIF4E, GBP6, EPHB4, SEMA3A, XRCC4, NUP153, SOX18, PITPNC1,
ASPM, KIF20B, SERPINB7, IFI27, CDK4, ADCY4, HOXB3, TPM3, SPCS2, CTSC, H1-10, HNRNPA2B1, SAMD5, ADAMTS9, SMAD1, NDC1, SAMHD1, GPATCH11, CBX1, ESAM, CTBP2, PHF12, COL6A1, SOX9, ABHD17A,
RASSF2, PALM2AKAP2, MAD2L1, H1-1, NCAPH2, GSDMD, CDCA8, DNAJC7, RNF40, LAPTM5, MSH2, FZD7, VAT1L, HTATSF1, NR2F2, NCAPG2, NOTCH3, PDGFRB, PPARGC1A, PRPF4, CNIH3, TLR6, KIF23, GINS4, COPS3,
JAK1, TMPO, ATP2B1, RACGAP1, KCNJ2, PLK1, EIF5, ARHGEF17, TIMM10B, KDR, INSIG1, FANCE, KHDRBS1, SHE, FLCN, NOL11, RFWD3, APOBEC3B, DUSP6, USP21, CPNE1, CCDC57, HOXA7, STEAP1, MCM6,
EMP1, TSFM, SQLE, EGFL7, TSPAN18, SPATA13, RELL1, XRRA1, MRPS6, HIP1, MUSK, SMOC1, FAM107A, PALMD, RFLNB, ABCA1, RALA, RNF144A, SASH1, EHD4, SAPCD2, LRFN5, EIF4G2, SMARCA5, POLD3,
CKAP2L, ZC3H13, APBA2, MAST4, HNRNPK, EXT1, ACP2, CCDC12, TMEFF2, NAB2, NECTIN1, DGKZ, LPIN1, ASF1A, FADS2, HDAC5, KCNK5, PCDH18, DENND3, PAMR1, PLAUR, EFS, MCM7, RFC2, MMRN1,
PRXL2A, RNF182, HOXB5, CSNK1G2, SMURF2, MECOM, NIN, FABP5, PCM1, GSTCD, ARHGAP4, STYK1, DTL, YWHAQ, KCTD10, LHX6, ESM1, RASGRP3, YWHAE, KIF21B, SHCBP1, TTYH3, TCP1, CLEC14A, CHERP,
CLEC3B, BCL6B, RNF103-CHMP3, RRM1, KIF4A, ALYREF, HSPD1, PPP1R10, RBM24, RFC5, CCNB2, TIE1, ATP11A, HNRNPR, RAB15, PDZRN3, RECQL4, TRIP13, TBX3, EPHA4, EIF2B2, FLT1, AP2S1, SND1, GINS1,
TNS2, DUSP12, TOP2A, UACA, ZNF711, MYO1B, ZBED1, PZP, ZNG1F, DNMT1, ADAMTS2, DEPP1, MYO10, GIT2, SMC3, CD276, NDST1, N4BP3, SYT1, R3HCC1, TEAD2, SLC25A13, KHSRP, FASN, SCD,
TSHZ3, LPIN2, RBMX, SYTL2, CIP2A, C5orf34, ZEB2, NEO1, PLEKHG4, TMEM250, KIF13A, IGF2BP3, SF1, ANK1, NRK, PLPP3, FEN1, LYL1, ORAI2, SCAF8, NUP50, SKAP2, HERC2, POLR2E, ACVRL1,
NEK2, BAG1, NDC80, CHD3, ERG, STIL, TBCD, BLM, RANGAP1, URM1, SHANK3, MAPK8IP1, HOXB4, OR2T11, UBE2E1, C6orf141, CCNB1, TPP2, PRKAR2B, SKA1, CD93, SPNS1, KIF14, ASF1B, TOMM40,
DRD1, CDK2, PTPRE, HOXA6, NRGN, CNN3, CEP55, S1PR1, TUBB, MCM10, VOPP1, CST1, MELK, PAXIP1, HNRNPM, RGS12, SLC20A1, H1-4, KIAA1549L, SMG7, CEP135, DLL4, NACC1, KPNB1, RGS5,
EXOC6, ZNF438, FANCD2, PREX2, MXRA8, PPARG, WNT7B, SV2A, LPAR1, E2F7, PAGR1, TP53I11, C2CD3, CDC6, PKP1, PRCC, FRY, TACC2, DEDD, PIP4K2A, ETV5, VPS37B, PAFAH1B3, PRDM1, DDX3X,
CTCF, ABLIM3, PLA2G4C, HMGN2, GTF3A, PKN3, TMEM154, NCOA5, SRSF6
